Everolimus_SW 1271
Homo sapiens, Harmonizome dataset Tahoe Therapeutics Tahoe 100M Perturbation Atlas

Everolimus perturbation in SW 1271 cell line (Tahoe Therapeutics)

Set type: drug perturbation
Association: gene-drug perturbation associations by differential expression of gene following drug perturbation
Measurement: gene expression by RNA-seq

Increased expression (100):
- HSP90AA1 (heat shock protein 90 alpha family class A member 1)
- BIRC3 (baculoviral IAP repeat containing 3)
- PKM (pyruvate kinase M1/2)
- VIM (vimentin)
- ARIH1 (ariadne RBR E3 ubiquitin protein ligase 1)
- ZSWIM6 (zinc finger SWIM-type containing 6)
- HSP90AB1 (heat shock protein 90 alpha family class B member 1)
- NFAT5 (nuclear factor of activated T cells 5)
- ABTB2 (ankyrin repeat and BTB domain containing 2)
- SQSTM1 (sequestosome 1)
- GPC5 (glypican 5)
- RNASEH2A (ribonuclease H2 subunit A)
- RPS12 (ribosomal protein S12)
- IRAK2 (interleukin 1 receptor associated kinase 2)
- KTN1 (kinectin 1)
- PTPN12 (protein tyrosine phosphatase non-receptor type 12)
- CSNK1A1 (casein kinase 1 alpha 1)
- FTH1 (ferritin heavy chain 1)
- CHD1 (chromodomain helicase DNA binding protein 1)
- EFNA5 (ephrin A5)
- HLA-A (major histocompatibility complex, class I, A)
- TAF1D (TATA-box binding protein associated factor, RNA polymerase I subunit D)
- RPS3 (ribosomal protein S3)
- SEPTIN2 (septin 2)
- CALM1 (calmodulin 1)
- ANXA2 (annexin A2)
- NFKBIA (NFKB inhibitor alpha)
- ZC3HAV1 (zinc finger CCCH-type containing, antiviral 1)
- ENO1 (enolase 1)
- HIVEP2 (HIVEP zinc finger 2)
- SLC2A3 (solute carrier family 2 member 3)
- POLR2A (RNA polymerase II subunit A)
- HILPDA (hypoxia inducible lipid droplet associated)
- SVIL (supervillin)
- HSPD1 (heat shock protein family D (Hsp60) member 1)
- GPHN (gephyrin)
- NFE2L2 (NFE2 like bZIP transcription factor 2)
- MAP1B (microtubule associated protein 1B)
- HNRNPC (heterogeneous nuclear ribonucleoprotein C)
- ELL2 (elongation factor for RNA polymerase II 2)
- CTNNB1 (catenin beta 1)
- HNRNPU (heterogeneous nuclear ribonucleoprotein U)
- RPL37A (ribosomal protein L37a)
- ATP2B1 (ATPase plasma membrane Ca2+ transporting 1)
- INTS6 (integrator complex subunit 6)
- SAMD4A (sterile alpha motif domain containing 4A)
- BPTF (bromodomain PHD finger transcription factor)
- APLP2 (amyloid beta precursor like protein 2)
- DNAJC10 (DnaJ heat shock protein family (Hsp40) member C10)
- MAP3K2 (mitogen-activated protein kinase kinase kinase 2)
- YAP1 (Yes1 associated transcriptional regulator)
- EIF5B (eukaryotic translation initiation factor 5B)
- NAP1L1 (nucleosome assembly protein 1 like 1)
- ASAP1 (ArfGAP with SH3 domain, ankyrin repeat and PH domain 1)
- SET (SET nuclear proto-oncogene)
- OSBPL8 (oxysterol binding protein like 8)
- RAB10 (RAB10, member RAS oncogene family)
- RTN4 (reticulon 4)
- LDHA (lactate dehydrogenase A)
- DDIT4 (DNA damage inducible transcript 4)
- NFKB2 (nuclear factor kappa B subunit 2)
- PTK2 (protein tyrosine kinase 2)
- ESYT2 (extended synaptotagmin 2)
- KDM2A (lysine demethylase 2A)
- EEA1 (early endosome antigen 1)
- NFKB1 (nuclear factor kappa B subunit 1)
- ITSN2 (intersectin 2)
- GLS2 (glutaminase 2)
- CEP350 (centrosomal protein 350)
- WSB1 (WD repeat and SOCS box containing 1)
- SPRED2 (sprouty related EVH1 domain containing 2)
- CPEB4 (cytoplasmic polyadenylation element binding protein 4)
- RPL9 (ribosomal protein L9)
- TNFAIP3 (TNF alpha induced protein 3)
- NPM1 (nucleophosmin 1)
- GOLGA4 (golgin A4)
- STAT3 (signal transducer and activator of transcription 3)
- EIF3A (eukaryotic translation initiation factor 3 subunit A)
- CRIM1 (cysteine rich transmembrane BMP regulator 1)
- TTC3 (tetratricopeptide repeat domain 3)
- DENND4A (DENN domain containing 4A)
- DNAJA1 (DnaJ heat shock protein family (Hsp40) member A1)
- FMNL2 (formin like 2)
- ZFAND3 (zinc finger AN1-type containing 3)
- CXCL8 (C-X-C motif chemokine ligand 8)
- ATXN2L (ataxin 2 like)
- KCNMA1 (potassium calcium-activated channel subfamily M alpha 1)
- KMT2E (lysine methyltransferase 2E (inactive))
- TAF15 (TATA-box binding protein associated factor 15)
- UBE2E2 (ubiquitin conjugating enzyme E2 E2)
- PSME4 (proteasome activator subunit 4)
- DTNA (dystrobrevin alpha)
- B2M (beta-2-microglobulin)
- ABCF1 (ATP binding cassette subfamily F member 1)
- MTREX (Mtr4 exosome RNA helicase)
- LOC102724023 (glutamine amidotransferase class 1 domain containing 3B)
- VPS13C (vacuolar protein sorting 13 homolog C)
- RNF145 (ring finger protein 145)
- BRD2 (bromodomain containing 2)
- RCOR1 (REST corepressor 1)

Decreased expression (100):
- GAPDH (glyceraldehyde-3-phosphate dehydrogenase)
- AHNAK (AHNAK nucleoprotein)
- IGFBP3 (insulin like growth factor binding protein 3)
- HMGA2 (high mobility group AT-hook 2)
- ERRFI1 (ERBB receptor feedback inhibitor 1)
- TM4SF1 (transmembrane 4 L six family member 1)
- HSPA5 (heat shock protein family A (Hsp70) member 5)
- ATG7 (autophagy related 7)
- AGAP1 (ArfGAP with GTPase domain, ankyrin repeat and PH domain 1)
- FMN1 (formin 1)
- ZMYND8 (zinc finger MYND-type containing 8)
- UACA (uveal autoantigen with coiled-coil domains and ankyrin repeats)
- TANC2 (tetratricopeptide repeat, ankyrin repeat and coiled-coil containing 2)
- TAS2R14 (taste 2 receptor member 14)
- ZBTB20 (zinc finger and BTB domain containing 20)
- DNER (delta/notch like EGF repeat containing)
- THSD4 (thrombospondin type 1 domain containing 4)
- PCNX4 (pecanex 4)
- CANX (calnexin)
- BRIP1 (BRCA1 interacting DNA helicase 1)
- RAI14 (retinoic acid induced 14)
- RPL35A (ribosomal protein L35a)
- ATM (ATM serine/threonine kinase)
- DDX5 (DEAD-box helicase 5)
- FLNB (filamin B)
- SLC38A2 (solute carrier family 38 member 2)
- MTHFD1L (methylenetetrahydrofolate dehydrogenase (NADP+ dependent) 1 like)
- SEMA3A (semaphorin 3A)
- ARHGEF28 (Rho guanine nucleotide exchange factor 28)
- DENND1A (DENN domain containing 1A)
- SMC4 (structural maintenance of chromosomes 4)
- DDX17 (DEAD-box helicase 17)
- TMSB10 (thymosin beta 10)
- PHF3 (PHD finger protein 3)
- RIN2 (Ras and Rab interactor 2)
- CDH4 (cadherin 4)
- PODXL (podocalyxin like)
- SDC4 (syndecan 4)
- VCL (vinculin)
- AHNAK2 (AHNAK nucleoprotein 2)
- EIF1 (eukaryotic translation initiation factor 1)
- SRGAP1 (SLIT-ROBO Rho GTPase activating protein 1)
- PCED1B (PC-esterase domain containing 1B)
- MT2A (metallothionein 2A)
- PYGL (glycogen phosphorylase L)
- IGF2 (insulin like growth factor 2)
- RAD51B (RAD51 paralog B)
- APOLD1 (apolipoprotein L domain containing 1)
- AKAP13 (A-kinase anchoring protein 13)
- SASH1 (SAM and SH3 domain containing 1)
- PJA2 (praja ring finger ubiquitin ligase 2)
- BCAR3 (BCAR3 adaptor protein, NSP family member)
- TBC1D5 (TBC1 domain family member 5)
- LPP (LIM domain containing preferred translocation partner in lipoma)
- RBM39 (RNA binding motif protein 39)
- AP2B1 (adaptor related protein complex 2 subunit beta 1)
- ZNF644 (zinc finger protein 644)
- ERO1A (endoplasmic reticulum oxidoreductase 1 alpha)
- TMEM123 (transmembrane protein 123)
- EXOC4 (exocyst complex component 4)
- LOC112694756 (uncharaterized LOC112694756)
- AEBP2 (AE binding protein 2)
- TGFBR2 (transforming growth factor beta receptor 2)
- GOLGA3 (golgin A3)
- RPS6KA2 (ribosomal protein S6 kinase A2)
- ATF7IP (activating transcription factor 7 interacting protein)
- FBXL7 (F-box and leucine rich repeat protein 7)
- ANKRD11 (ankyrin repeat domain 11)
- NDRG1 (N-myc downstream regulated 1)
- ATG10 (autophagy related 10)
- HNRNPA2B1 (heterogeneous nuclear ribonucleoprotein A2/B1)
- SNX9 (sorting nexin 9)
- LMAN1 (lectin, mannose binding 1)
- RPL4 (ribosomal protein L4)
- ARPC2 (actin related protein 2/3 complex subunit 2)
- APBB2 (amyloid beta precursor protein binding family B member 2)
- ACTG1 (actin gamma 1)
- ZNF638 (zinc finger protein 638)
- ERC1 (ELKS/RAB6-interacting/CAST family member 1)
- SEMA4B (semaphorin 4B)
- SPOCK1 (SPARC (osteonectin), cwcv and kazal like domains proteoglycan 1)
- PHLDB2 (pleckstrin homology like domain family B member 2)
- NCOR1 (nuclear receptor corepressor 1)
- ZNF438 (zinc finger protein 438)
- DPYD (dihydropyrimidine dehydrogenase)
- MPRIP (myosin phosphatase Rho interacting protein)
- COA1 (cytochrome c oxidase assembly factor 1)
- MACF1 (microtubule actin crosslinking factor 1)
- ASPH (aspartate beta-hydroxylase)
- ANLN (anillin, actin binding protein)
- NRG1 (neuregulin 1)
- RANBP17 (RAN binding protein 17)
- KLF7 (KLF transcription factor 7)
- CD59 (CD59 molecule (CD59 blood group))
- MARCHF6 (membrane associated ring-CH-type finger 6)
- BCAS3 (BCAS3 microtubule associated cell migration factor)
- SPTBN1 (spectrin beta, non-erythrocytic 1)
- STXBP5 (syntaxin binding protein 5)
- RPS21 (ribosomal protein S21)
- PGK1 (phosphoglycerate kinase 1)
